Organism: Homo sapiens
Source: Harmonizome dataset Tahoe Therapeutics Tahoe 100M Perturbation Atlas
Set type: drug perturbation
Association: gene-drug perturbation associations by differential expression of gene following drug perturbation
Measurement: gene expression by RNA-seq

Increased expression (100):
ZFP36 HSP90AB1 FTL PSMC4 HSP90AA1 UBC HSPA8 NPM1 HSPA5 APLP2 RPS3 AKAP12 SAMD4B ERRFI1 PTMA HNRNPA2B1 SFTPA2 PSMD14 SPAG9 FXR1 DDIT4 HSPD1 MYH9 YBX1 UPP1
SUPT5H TAX1BP1 GARS1 PTGES3 KTN1 VCP HSP90B1 PSMD2 NAMPT HSPH1 SCD RACK1 ADM EEF1G PSMA7 TAPBP PSMD13 RPS2 PSME4 DGKD TIAL1 ADAM17 PSMD11 MSN SQSTM1
RPS12 PPP1R15A RIOK3 BNIP3 USP3 RSRC2 DYNC1H1 ARRDC3 TFG TMEM41B ATP13A3 PAF1 NCKAP1 RPS8 HSPA9 RAD23B PSMC6 CANX RB1CC1 PDIA6 RPL14 EIF4A1 RBPJ TPM3 BRD2
RPL3 TXNRD1 MAP1B TRA2A UBQLN1 SUPT6H TMED9 CNBP NAP1L1 KDM3A NOP58 VEZT DNAJC2 SET BHLHE40 NFE2L1 EIF3E DNAJA1 HNRNPU HNRNPDL UBB BIRC2 MARCHF6 HADHA WDR45B

Decreased expression (100):
VIM, VCL, CD44, SDK1, SLC35F3, IMMP2L, KCNQ5, KCNMA1, TRIO, TMSB10, RPS16, AHNAK, THSD4, TBC1D8, DST, JMJD1C, PITPNC1, CARD18, FNDC3B, ACTN4, PHLDA1, EGFR, PABPC1, HMGA2, EXT1,
TMEM123, NF1, LPP, PHF14, TM4SF1, PTPN14, SERPINE1, ATXN1, RPS24, ZCCHC7, EIF4G3, SBF2, TNS3, ACTG1, AGAP1, ATG7, SMYD3, UACA, S100A6, PDE10A, FBXO17, AFAP1, RASAL2, ASAP1, RERE,
HERC4, CDK19, MYOF, MYO10, EHBP1, ADGRG6, RNF220, GNB1, USP34, MED29, EFNA5, MTHFD1L, ERBIN, NPAS2, CRIM1, RNF213, UBASH3B, EEPD1, CDK13, SLC38A2, OSMR, ANXA2, ATRX, MT2A, HIVEP3,
NUP98, ZNF780B, IGF1R, FHL2, NHSL1, CDK6, ITGA2, CTSD, ARID1B, RAD51B, ITGAV, ZBTB20, LRRFIP1, VTI1A, RAP1B, ICAM1, RSF1, MED13L, DIAPH2, RABGAP1L, HMGA1, PTK2, MACF1, TPM1, PRSS23

Gene list: Ixazomib citrate_PANC-1
Ixazomib citrate perturbation in PANC-1 cell line (Tahoe Therapeutics)
